5255229-949
Homo sapiens, Harmonizome dataset CMAP Signatures of Differentially Expressed Genes for Small Molecules

Set type: small molecule perturbation
Association: gene-small molecule associations by differential expression of gene following small molecule perturbation
Measurement: gene expression by microarray

Increased expression (99):
AREG, ATF3, BHLHE40, BIK, BRAP, CDKN2AIP, CGA, CLCF1, CXCL8, DBT, DDIT3, DDIT4, DNAJB9, DSCAM, DUSP1, DUSP10, EFNA1, EGR1, ETS2, FANCA, FKBP14, FOS, FOSL1, FOXO1, GADD45A,
GASK1B, GEM, HERPUD1, HMOX1, HSD17B14, ICAM1, INHBE, IQCK, IRF1, IRF9, IRS2, JUN, KDM5A, KLF10, KLF4, KLF6, KLF9, KLHL24, LIF, LPCAT3, LPIN1, LTB, MAFF, MALL, MBD1,
MED6, MIR22HG, MT1G, MYC, NFIL3, NFKB2, NFKBIA, NGLY1, NR4A1, NR4A2, NR4A3, OPTN, PDE4DIP, PHKA2, PHLDA1, PIP5K1A, PNRC1, PPP1R15A, PVT1, RAB32, RCAN1, RND1, RNFT1, RPL10, SEC24D,
SH3BP2, SLC1A4, SLC7A11, SOD2, SOX13, SOX9, SP110, SPTAN1, ST3GAL5, TAFAZZIN, TMEM53, TNF, TNFAIP3, TRAPPC14, TSPYL2, UBQLN4, VCPIP1, VEGFA, ZBTB10, ZFP36, ZFP36L1, ZFP36L2, ZNF165, ZNF76

Decreased expression (96):
ABLIM3, ACYP2, ADRA2C, AGPAT3, APOC1, ARHGAP10, ASB9, ASH1L, ASPHD1, ATG9A, BMP4, C1orf115, CALCOCO1, CCT6B, CILK1, CLCN5, CRABP1, CYP1A1, CYP27B1, DAPP1, DUSP8, EHHADH, EPHA4, FAM86C1P, FBRS,
FPGT, GDAP2, GLB1L2, GLCE, GNAZ, GPRASP1, IGFLR1, IRF2, KDM5C, LINC00115, LYPD1, LYRM9, MACIR, MACROH2A2, METTL25B, METTL2B, MGST3, MINDY1, MLLT11, NDST2, NDUFAF7, NRGN, ORAI3, OXTR, PARD6A,
PGP, PIP5K1C, PLEKHB1, PNPLA6, PSKH1, PTGES2, RIBC2, RPS6KA4, RRAGB, SCML2, SEC61A2, SLC46A3, SLC47A1, SNORA21, SNX16, SOBP, SP140L, STXBP2, SUV39H1, TBC1D12, TEX264, THAP7, TIMM50, TMPRSS3, TMUB2,
TNRC6B, TRPM4, TTLL1, TUBA3C, TUBA3D, TWF2, UNC119, VASH1, VPS33A, VWA1, WDR25, WDR4, ZBED8, ZDHHC24, ZFAND3, ZKSCAN3, ZNF282, ZNF492, ZNF580, ZNF639, ZNHIT2
